Striatum RNA M49 Module (Plum2) PMID26900923
Mus musculus, Enrichr library HDSigDB Mouse 2021

Study: PMID:26900923
Set type: gene signatures collected for Huntington's disease research
Resource: https://www.hdinhd.org/

Genes (95):
- Adcy7 (adenylate cyclase 7)
- Adgrg1 (adhesion G protein-coupled receptor G1)
- Agt (angiotensinogen)
- Agtr2 (angiotensin II receptor, type 2)
- Aldob (aldolase B, fructose-bisphosphate)
- Ankrd13d (ankyrin repeat domain 13 family, member D)
- Ankrd55 (ankyrin repeat domain 55)
- Arhgef1 (Rho guanine nucleotide exchange factor 1)
- Arhgef16 (Rho guanine nucleotide exchange factor 16)
- Arhgef40 (Rho guanine nucleotide exchange factor 40)
- Avp (arginine vasopressin)
- Avpr1a (arginine vasopressin receptor 1A)
- Barhl2 (BarH like homeobox 2)
- Calb2 (calbindin 2)
- Casr (calcium-sensing receptor)
- Cbln1 (cerebellin 1 precursor protein)
- Ccdc160 (coiled-coil domain containing 160)
- Ccnd1 (cyclin D1)
- Cd83 (CD83 antigen)
- Cda (cytidine deaminase)
- Cdh23 (cadherin related 23 (otocadherin))
- Cngb1 (cyclic nucleotide gated channel beta 1)
- Coasy (Coenzyme A synthase)
- Col16a1 (collagen, type XVI, alpha 1)
- Col4a1 (collagen, type IV, alpha 1)
- Col4a2 (collagen, type IV, alpha 2)
- Crhr1 (corticotropin releasing hormone receptor 1)
- Csgalnact1 (chondroitin sulfate N-acetylgalactosaminyltransferase 1)
- Ctbp2 (C-terminal binding protein 2)
- Ctxn3 (cortexin 3)
- Disp3 (dispatched RND transporter family member 3)
- Dysf (dysferlin)
- Epha10 (Eph receptor A10)
- Etnk2 (ethanolamine kinase 2)
- Evc (EvC ciliary complex subunit 1)
- Fezf1 (Fez family zinc finger 1)
- Fzd1 (frizzled class receptor 1)
- Gdpd2 (glycerophosphodiester phosphodiesterase domain containing 2)
- Ghsr (growth hormone secretagogue receptor)
- Gldn (gliomedin)
- Gli1 (GLI-Kruppel family member GLI1)
- Grin2d (glutamate receptor, ionotropic, NMDA2D (epsilon 4))
- Grip2 (glutamate receptor interacting protein 2)
- Hdac7 (histone deacetylase 7)
- Hrob (homologous recombination factor with OB-fold)
- Hsf4 (heat shock transcription factor 4)
- Igdcc4 (immunoglobulin superfamily, DCC subclass, member 4)
- Igsf1 (immunoglobulin superfamily, member 1)
- Kcnj16 (potassium inwardly-rectifying channel, subfamily J, member 16)
- Lhx5 (LIM homeobox protein 5)
- Ltbp3 (latent transforming growth factor beta binding protein 3)
- Mab21l1 (mab-21-like 1)
- Map4k3 (mitogen-activated protein kinase kinase kinase kinase 3)
- Myo19 (myosin XIX)
- Nadsyn1 (NAD synthetase 1)
- Nap1l5 (nucleosome assembly protein 1-like 5)
- Nectin1 (nectin cell adhesion molecule 1)
- Ngfr (nerve growth factor receptor (TNFR superfamily, member 16))
- Npas1 (neuronal PAS domain protein 1)
- Npas3 (neuronal PAS domain protein 3)
- Nrip2 (nuclear receptor interacting protein 2)
- Nuak2 (NUAK family, SNF1-like kinase, 2)
- Pcbd1 (pterin 4 alpha carbinolamine dehydratase/dimerization cofactor of hepatocyte nuclear factor 1 alpha (TCF1) 1)
- Pgap6 (post-glycosylphosphatidylinositol attachment to proteins 6)
- Pitx2 (paired-like homeodomain transcription factor 2)
- Plk3 (polo like kinase 3)
- Podxl2 (podocalyxin-like 2)
- Ppm1m (protein phosphatase 1M)
- Psd2 (pleckstrin and Sec7 domain containing 2)
- Ptprk (protein tyrosine phosphatase receptor type K)
- Qrfpr (pyroglutamylated RFamide peptide receptor)
- Resp18 (regulated endocrine-specific protein 18)
- Rnf227 (ring finger protein 227)
- Rtbdn (retbindin)
- Sertm1 (serine rich and transmembrane domain containing 1)
- Sfrp2 (secreted frizzled-related protein 2)
- Sh2d3c (SH2 domain containing 3C)
- Sh2d7 (SH2 domain containing 7)
- Sim1 (single-minded family bHLH transcription factor 1)
- Slc29a4 (solute carrier family 29 (nucleoside transporters), member 4)
- Smo (smoothened, frizzled class receptor)
- Spag4 (sperm associated antigen 4)
- Spag5 (sperm associated antigen 5)
- Sparc (secreted acidic cysteine rich glycoprotein)
- Tmem141 (transmembrane protein 141)
- Tonsl (tonsoku-like, DNA repair protein)
- Tox2 (TOX high mobility group box family member 2)
- Tril (TLR4 interactor with leucine-rich repeats)
- Txnrd3 (thioredoxin reductase 3)
- Ubap1l (ubiquitin-associated protein 1-like)
- Unc119 (unc-119 lipid binding chaperone)
- Vps26c (VPS26 endosomal protein sorting factor C)
- Whamm (WAS protein homolog associated with actin, golgi membranes and microtubules)
- Yeats2 (YEATS domain containing 2)
- Ypel4 (yippee like 4)
